# PLEK

Organism: Homo sapiens
Source: Harmonizome dataset LINCS L1000 CMAP CRISPR Knockout Consensus Signatures
Set type: gene perturbation
Association: gene-gene associations by differential expression of gene A following perturbation of gene B
Measurement: gene expression by L1000 assay

pleckstrin.  (NCBI Entrez Gene Database, 5341)

Increased expression (250):
GNAS, CHP1, ASPN, XPO7, AEBP1, SERPINF1, THBS2, S100A8, POSTN, ANOS1, POLE2, DIPK1A, DMTF1, MAOA, LPAR6, VCAN, CETN2, NUSAP1, RGS10, PLN, ESD, SNX10, COL10A1, SDC2, CASP10,
H2AZ2, DHFR, CCL14, CAMK2N1, COBLL1, RARRES2, TMT1A, HLA-DQA1, PCNA, TAF9B, DPYD, KCNJ15, CDC42, PSME1, NUAK1, SPARC, PLK1, LMO3, MAFB, SSR3, RFC5, CD14, C1QTNF3, DLEU1, RARRES1,
CSGALNACT1, NELL2, CAND1, DCXR, FRS2, FRZB, RXYLT1, COPS4, TMPO, PRKACB, FASN, INSIG1, SSX2IP, PLA2G2A, NREP, SORD, NVL, IGF1, SEPHS1, CLEC7A, PRIM1, CES1, PLS1, LGALS13, DNTT,
HYAL1, PLPBP, S100A9, NUDT21, FGL2, NEBL, COL11A1, DCK, PER3, PLAAT4, BLNK, ST6GAL1, CADPS2, STEAP1, RPA3, NOX4, GREM1, NPL, PEX2, ALG5, ZNF652, SORL1, CEL, RTN1, RCBTB2,
CYP4F3, GRB7, MYH10, FCGR2A, FMO3, ENOPH1, NUP37, TBX2, C5AR1, ZFAND1, CEP68, PRPS1, ATAD2, HPRT1, SCN3A, RLIG1, MYO1B, SCAMP1, LTA4H, SRP72, SCD, SLC25A15, INHBA, CD93, BGN,
GTF3A, ACTG2, MSMO1, CSTA, ANGPTL2, EFEMP1, OLFM1, GALNT14, SET, GLUD2, TSPAN1, ARRB2, ASH2L, ALOX5, PWP1, TNFSF10, LYZ, ACAT2, ANP32A, TIMP3, COG7, ZNF204P, ACACA, MRPL39, NPY1R,
DAZAP2, CDH6, NR1D2, TMEM183A, SELL, CLEC4A, MAB21L2, RCN2, PTBP3, CXADR, PTP4A2, SPON1, PTPRD, HMGN4, ABHD10, TMEM230, IFRD2, SCNN1A, CCNI, USP34, TGM2, ADGRF5, PPP2R3C, MCOLN1, ID3,
PEX1, CNOT8, PSMB9, IGSF6, GIMAP4, HLTF, ADH5, DET1, CASP2, NQO2, CRYZL1, PDLIM3, FBXO28, DCTN4, BBOX1, ALAD, AKR1C2, TIA1, RNF5, UBE2N, RGS5, HTRA1, SELENBP1, CPVL, DOCK4,
CFI, CCDC85B, FKBP14, CXCL14, GTF2I, FABP1, BIRC5, KCNJ8, ARL3, ANXA6, KCTD20, MATR3, ADH1C, FCN1, GIMAP6, ACKR3, BCHE, STX12, SNHG32, PCLAF, CXCL9, PPP1CB, MPHOSPH9, ENO2, ADK,
GINS1, FYB1, PUS3, SAP18, RAB4A, EVI2A, LCP2, PIGP, IFIT5, AOC3, MCM6, WASHC3, SNRK, AQP9, PBX3, IFT52, NME4, ENSA, RRM2, CTSK, DCUN1D1, PLBD1, IL16, DDX10, SULF1

Decreased expression (249):
DLK1, AZGP1, TFF3, SCGB1D2, RNASE1, AMIGO2, GSTP1, PEG3, CLU, PEG10, ACADVL, APOD, STC2, IGFBP2, FOLR1, HPGD, HMOX1, MGLL, SCGB2A1, MYO6, KLK11, SERPINB2, IFI27, SLC7A5, PLAGL1,
CHAC1, LAMP1, IER5, SCGB2A2, SFRP1, MYBPC1, LRPAP1, PLIN2, CKM, TAC1, TNNC1, TTN, DSP, SLC30A1, PPP1R15A, SEL1L3, BIK, BIN1, DUSP5, KRT23, CTSA, MDK, BRD4, SLC38A1, PROM1,
ANO1, FBN2, GLS, RELB, TIMP1, AREG, LGALS3, CDKN1A, CNTN1, ELAPOR1, SLC75A1, KLHL41, SPRY2, KLF6, GAREM1, MMP2, INPPL1, ATP2B1, TGFBR3, TPBG, SERPINE2, TNNC2, S100A11, KLK10, ARHGEF2,
RYR1, MYL2, DHRS2, ACTA1, CYB5R2, RTN2, KLF5, MT1X, SLC3A2, MYOT, MINK1, SULT1C2, TNNI2, ANKRD11, DKK1, GRN, TNFRSF10B, MBNL2, BTG1, RCAN1, AKR1B1, CPM, QSOX1, LY6E, ATF3,
OSR2, MYL1, GADD45A, SOX17, SPATA20, PTP4A3, PLD3, KLK5, PBXIP1, GRIA2, CRIP1, SST, CADM1, SLC7A11, CCN3, IARS2, GAS6, CCL20, STX4, EGR3, ENO3, MYBPC2, STIP1, AMDHD2, SDC4,
TTC39A, EPHX1, FGFR1, BEX1, FOSB, PENK, OAZ1, TRIO, PIGG, BMP2, ALOX15B, IL32, ANK2, GPR137B, BLTP2, TFF2, MVP, RAB11FIP1, HSPA1A, CRCT1, LGALS1, SOX9, HSPB1, PPFIA1, RUNX3,
SLC7A8, RBM47, TCEAL9, DNAJB2, ANO3, FLNA, CDKN2A, EREG, PGC, IGF2BP3, UPP1, IFRD1, NOTCH2, DMPK, IGF2R, PRKCSH, CYP11A1, CDC34, CGA, TMEM131, APLP2, TESC, HOMER1, ABCB1, NDP,
TSPYL2, ITPRID2, TM4SF1, FSCN1, CHD8, PLPP3, GUCY2C, RAP2A, ACTN4, UBE3C, TIPARP, MYC, RRAGC, PDGFRA, KRT14, TUBA4A, NOTCH2NLA, OXTR, DRC9, GBA1LP, IRS2, SLC39A4, CD9, PKP2, S100A6,
PPIF, SQSTM1, TENT5A, CST7, PFKFB3, LTBP2, DGKZ, SLAMF1, TSPO, ABHD4, FSTL1, AMOTL2, PLA1A, STK25, GALC, FUT8, PAEP, KRAS, ETNK1, VGLL4, PKM, CARD10, SCARB1, MT1M, PDGFD,
SRC, TGIF1, CD63, ABLIM1, IFI6, JUNB, PDXDC1, RBMS1, PERP, COL2A1, SYNE1, GAB2, NECTIN3, SLC67A1, PMAIP1, P4HB, RNF19B, SMURF2, SOCS1, GDF15, LHFPL2, CST3, CTH, RGL1

Link: https://ncbi.nlm.nih.gov/gene/5341
